Organism: Homo sapiens
Source: Harmonizome dataset Tahoe Therapeutics Tahoe 100M Perturbation Atlas
Set type: drug perturbation
Association: gene-drug perturbation associations by differential expression of gene following drug perturbation
Measurement: gene expression by RNA-seq

Increased expression (100):
- GAPDH (glyceraldehyde-3-phosphate dehydrogenase)
- MDM2 (MDM2 proto-oncogene)
- RPS6 (ribosomal protein S6)
- MT2A (metallothionein 2A)
- RPS12 (ribosomal protein S12)
- HSP90AB1 (heat shock protein 90 alpha family class B member 1)
- RPL37A (ribosomal protein L37a)
- FTH1 (ferritin heavy chain 1)
- POLR2A (RNA polymerase II subunit A)
- RPS8 (ribosomal protein S8)
- HLA-B (major histocompatibility complex, class I, B)
- NAMPT (nicotinamide phosphoribosyltransferase)
- RPS19 (ribosomal protein S19)
- B2M (beta-2-microglobulin)
- TIMP1 (TIMP metallopeptidase inhibitor 1)
- TIMP2 (TIMP metallopeptidase inhibitor 2)
- HSP90AA1 (heat shock protein 90 alpha family class A member 1)
- FTL (ferritin light chain)
- EEF1A1 (eukaryotic translation elongation factor 1 alpha 1)
- RPS2 (ribosomal protein S2)
- PABPC1 (poly(A) binding protein cytoplasmic 1)
- OGA (O-GlcNAcase)
- FLNA (filamin A)
- NAP1L1 (nucleosome assembly protein 1 like 1)
- EEF2 (eukaryotic translation elongation factor 2)
- RACK1 (receptor for activated C kinase 1)
- RPLP1 (ribosomal protein lateral stalk subunit P1)
- RPS3 (ribosomal protein S3)
- RPL4 (ribosomal protein L4)
- HSPA8 (heat shock protein family A (Hsp70) member 8)
- SERPINE1 (serpin family E member 1)
- NFE2L1 (NFE2 like bZIP transcription factor 1)
- STAT3 (signal transducer and activator of transcription 3)
- ARID4B (AT-rich interaction domain 4B)
- TNFRSF10B (TNF receptor superfamily member 10b)
- YBX1 (Y-box binding protein 1)
- CCNL1 (cyclin L1)
- STC1 (stanniocalcin 1)
- RPL17-C18orf32 (RPL17-C18orf32 readthrough)
- RPS17 (ribosomal protein S17)
- BHLHE40 (basic helix-loop-helix family member e40)
- TNFAIP3 (TNF alpha induced protein 3)
- SOD2 (superoxide dismutase 2)
- ELL2 (elongation factor for RNA polymerase II 2)
- RPL12 (ribosomal protein L12)
- RPL26 (ribosomal protein L26)
- NPM1 (nucleophosmin 1)
- RPL34 (ribosomal protein L34)
- HIF1A (hypoxia inducible factor 1 subunit alpha)
- AXL (AXL receptor tyrosine kinase)
- PTMA (prothymosin alpha)
- HMGB2 (high mobility group box 2)
- RPL9 (ribosomal protein L9)
- RPL28 (ribosomal protein L28)
- EIF1 (eukaryotic translation initiation factor 1)
- RPL35A (ribosomal protein L35a)
- RPL31 (ribosomal protein L31)
- RPL5 (ribosomal protein L5)
- RPL13A (ribosomal protein L13a)
- SLC5A3 (solute carrier family 5 member 3)
- NUCKS1 (nuclear casein kinase and cyclin dependent kinase substrate 1)
- RPS23 (ribosomal protein S23)
- TPT1 (tumor protein, translationally-controlled 1)
- RPL23 (ribosomal protein L23)
- MEIS1 (Meis homeobox 1)
- EPB41L2 (erythrocyte membrane protein band 4.1 like 2)
- RASA2 (RAS p21 protein activator 2)
- SLC2A3 (solute carrier family 2 member 3)
- TPI1 (triosephosphate isomerase 1)
- RPS27L (ribosomal protein S27 like)
- RPL36 (ribosomal protein L36)
- PRRC2C (proline rich coiled-coil 2C)
- YBX3 (Y-box binding protein 3)
- EEF1G (eukaryotic translation elongation factor 1 gamma)
- CTNNB1 (catenin beta 1)
- NOP58 (NOP58 ribonucleoprotein)
- HNRNPA1 (heterogeneous nuclear ribonucleoprotein A1)
- BRD2 (bromodomain containing 2)
- RPL37 (ribosomal protein L37)
- TM4SF1 (transmembrane 4 L six family member 1)
- RPL27 (ribosomal protein L27)
- FAM13A (family with sequence similarity 13 member A)
- HILPDA (hypoxia inducible lipid droplet associated)
- LUC7L3 (LUC7 like 3 pre-mRNA splicing factor)
- RPL32 (ribosomal protein L32)
- RPL19 (ribosomal protein L19)
- RPS4X (ribosomal protein S4 X-linked)
- EGR1 (early growth response 1)
- RPL35 (ribosomal protein L35)
- RPL21 (ribosomal protein L21)
- PPP1R15A (protein phosphatase 1 regulatory subunit 15A)
- IPO7 (importin 7)
- ZNF638 (zinc finger protein 638)
- RPL18 (ribosomal protein L18)
- FMNL2 (formin like 2)
- NOTCH2 (notch receptor 2)
- IL6 (interleukin 6)
- RPL7 (ribosomal protein L7)
- RPS16 (ribosomal protein S16)
- CXCL3 (C-X-C motif chemokine ligand 3)

Decreased expression (100):
- COL6A3 (collagen type VI alpha 3 chain)
- ADAMTS6 (ADAM metallopeptidase with thrombospondin type 1 motif 6)
- HSPA5 (heat shock protein family A (Hsp70) member 5)
- COL1A1 (collagen type I alpha 1 chain)
- FN1 (fibronectin 1)
- UACA (uveal autoantigen with coiled-coil domains and ankyrin repeats)
- PRKG1 (protein kinase cGMP-dependent 1)
- HMGA2 (high mobility group AT-hook 2)
- COL1A2 (collagen type I alpha 2 chain)
- FBN1 (fibrillin 1)
- MMAB (metabolism of cobalamin associated B)
- ADAMTS12 (ADAM metallopeptidase with thrombospondin type 1 motif 12)
- AHNAK (AHNAK nucleoprotein)
- ADGRB3 (adhesion G protein-coupled receptor B3)
- ROBO2 (roundabout guidance receptor 2)
- RAI14 (retinoic acid induced 14)
- LOX (lysyl oxidase)
- OXR1 (oxidation resistance 1)
- VIM (vimentin)
- MAP1B (microtubule associated protein 1B)
- EMP1 (epithelial membrane protein 1)
- HSP90B1 (heat shock protein 90 beta family member 1)
- DST (dystonin)
- SPARC (secreted protein acidic and cysteine rich)
- HERC4 (HECT and RLD domain containing E3 ubiquitin protein ligase 4)
- COL4A2 (collagen type IV alpha 2 chain)
- P4HB (prolyl 4-hydroxylase subunit beta)
- ATP13A3 (ATPase 13A3)
- PDE3A (phosphodiesterase 3A)
- NAV1 (neuron navigator 1)
- ANKRD28 (ankyrin repeat domain 28)
- TFPI (tissue factor pathway inhibitor)
- AKAP12 (A-kinase anchoring protein 12)
- ZEB1 (zinc finger E-box binding homeobox 1)
- SEMA5A (semaphorin 5A)
- SASH1 (SAM and SH3 domain containing 1)
- LMAN1 (lectin, mannose binding 1)
- AFF3 (ALF transcription elongation factor 3)
- MMP1 (matrix metallopeptidase 1)
- MMP12 (matrix metallopeptidase 12)
- NALF1 (NALCN channel auxiliary factor 1)
- DIAPH2 (diaphanous related formin 2)
- ASAP1 (ArfGAP with SH3 domain, ankyrin repeat and PH domain 1)
- CAVIN1 (caveolae associated protein 1)
- BIRC6 (baculoviral IAP repeat containing 6)
- FRMD4A (FERM domain containing 4A)
- GLIS3 (GLIS family zinc finger 3)
- PRSS23 (serine protease 23)
- PITPNC1 (phosphatidylinositol transfer protein cytoplasmic 1)
- COL6A2 (collagen type VI alpha 2 chain)
- MAML3 (mastermind like transcriptional coactivator 3)
- GREM1 (gremlin 1, DAN family BMP antagonist)
- ERRFI1 (ERBB receptor feedback inhibitor 1)
- BBS9 (Bardet-Biedl syndrome 9)
- COL5A1 (collagen type V alpha 1 chain)
- STXBP5 (syntaxin binding protein 5)
- CCND1 (cyclin D1)
- PGK1 (phosphoglycerate kinase 1)
- CALD1 (caldesmon 1)
- HHIP (hedgehog interacting protein)
- ATM (ATM serine/threonine kinase)
- INHBA (inhibin subunit beta A)
- SLC8A1 (solute carrier family 8 member A1)
- TTC3 (tetratricopeptide repeat domain 3)
- GRIK5 (glutamate ionotropic receptor kainate type subunit 5)
- LAMC1 (laminin subunit gamma 1)
- PRRX1 (paired related homeobox 1)
- COL6A1 (collagen type VI alpha 1 chain)
- CDH13 (cadherin 13)
- ADAMTS16 (ADAM metallopeptidase with thrombospondin type 1 motif 16)
- SMURF2 (SMAD specific E3 ubiquitin protein ligase 2)
- SEC31A (SEC31 homolog A, COPII component)
- CANX (calnexin)
- RBMS3 (RNA binding motif single stranded interacting protein 3)
- NAA16 (N-alpha-acetyltransferase 16, NatA auxiliary subunit)
- SIPA1L3 (signal induced proliferation associated 1 like 3)
- TANC2 (tetratricopeptide repeat, ankyrin repeat and coiled-coil containing 2)
- ERO1A (endoplasmic reticulum oxidoreductase 1 alpha)
- SYNE1 (spectrin repeat containing nuclear envelope protein 1)
- LOXL2 (lysyl oxidase like 2)
- P4HA2 (prolyl 4-hydroxylase subunit alpha 2)
- COL5A3 (collagen type V alpha 3 chain)
- EHBP1 (EH domain binding protein 1)
- PHLDA1 (pleckstrin homology like domain family A member 1)
- ITGB1 (integrin subunit beta 1)
- ARHGAP24 (Rho GTPase activating protein 24)
- RASAL2 (RAS protein activator like 2)
- TPM4 (tropomyosin 4)
- ITGA11 (integrin subunit alpha 11)
- MYO10 (myosin X)
- MAP4K4 (mitogen-activated protein kinase kinase kinase kinase 4)
- FOXP1 (forkhead box P1)
- TPM1 (tropomyosin 1)
- LDHA (lactate dehydrogenase A)
- SAMD3 (sterile alpha motif domain containing 3)
- TCF12 (transcription factor 12)
- ASPH (aspartate beta-hydroxylase)
- WNT5A (Wnt family member 5A)
- EXT1 (exostosin glycosyltransferase 1)
- MICAL2 (microtubule associated monooxygenase, calponin and LIM domain containing 2)

Gene set: Epirubicin (hydrochloride)_hTERT-HPNE
Epirubicin (hydrochloride) perturbation in hTERT-HPNE cell line (Tahoe Therapeutics)
